Organism: Homo sapiens
Source: Enrichr library LINCS L1000 Chem Pert
Set type: genes differentially expressed after treatment with a drug or compound
Resource: https://clue.io/

Up-regulated or higher (61):
NFIB, ITGA4, PLCE1, CRBN, OGT, THAP11, TRIM13, CYP2W1, BTF3P11, FBXO11, EI24, ALG8, DRD2, ADCY2, CYLD, TBC1D1, HMBS, ERLIN1, IL6ST, LMO4, HTR5A, C2CD5, NPRL3, ZWINT, MVB12B,
POLD4, DSG2, LSM14A, MAMLD1, CTNNAL1, DYNC2LI1, ABCA1, DOCK6, DPT, CDHR1, GRID2, CPD, SOS2, PATZ1, DYNC1LI2, GPATCH8, ZWILCH, INF2, FOXM1, RIPOR1, KCNJ13, CBLL1, ACBD3, KCNK5, ING1,
SLC27A3, KANSL1L, CDH3, RASA1, C2orf68, LRPAP1, ATP2B3, ALDH7A1, CEP76, ASRGL1, GNRHR

Down-regulated or lower (56):
- ASAP3 (ArfGAP with SH3 domain, ankyrin repeat and PH domain 3)
- KCTD12 (potassium channel tetramerization domain containing 12)
- PTPRC (protein tyrosine phosphatase receptor type C)
- CRK (CRK proto-oncogene, adaptor protein)
- RPL39L (ribosomal protein L39 like)
- TFDP1 (transcription factor Dp-1)
- CALU (calumenin)
- ZRSR2 (zinc finger CCCH-type, RNA binding motif and serine/arginine rich 2)
- AKT1 (AKT serine/threonine kinase 1)
- ZZEF1 (zinc finger ZZ-type and EF-hand domain containing 1)
- APRT (adenine phosphoribosyltransferase)
- IL21R (interleukin 21 receptor)
- GATA1 (GATA binding protein 1)
- BLVRB (biliverdin reductase B)
- IGFBP2 (insulin like growth factor binding protein 2)
- ANKRD36BP2 (ankyrin repeat domain 36B pseudogene 2)
- KNOP1 (lysine rich nucleolar protein 1)
- ZSCAN16 (zinc finger and SCAN domain containing 16)
- ZNRF4 (zinc and ring finger 4)
- APOA1 (apolipoprotein A1)
- BEX4 (brain expressed X-linked 4)
- CACNB1 (calcium voltage-gated channel auxiliary subunit beta 1)
- NOS3 (nitric oxide synthase 3)
- ZNF93 (zinc finger protein 93)
- AREG (amphiregulin)
- LMX1B (LIM homeobox transcription factor 1 beta)
- DPY19L2P2 (DPY19L2 pseudogene 2)
- ATG3 (autophagy related 3)
- ZP2 (zona pellucida glycoprotein 2)
- CAPN1 (calpain 1)
- H2AC8 (H2A clustered histone 8)
- ZNHIT1 (zinc finger HIT-type containing 1)
- ATP6V1E1 (ATPase H+ transporting V1 subunit E1)
- CDV3 (CDV3 homolog)
- DDX28 (DEAD-box helicase 28)
- POLR1HASP (POLR1H antisense, pseudogene)
- ITIH4 (inter-alpha-trypsin inhibitor heavy chain 4)
- ZSCAN12 (zinc finger and SCAN domain containing 12)
- EHMT1 (euchromatic histone lysine methyltransferase 1)
- DNPH1 (2'-deoxynucleoside 5'-phosphate N-hydrolase 1)
- DAXX (death domain associated protein)
- BHLHE40 (basic helix-loop-helix family member e40)
- ZPBP (zona pellucida binding protein)
- ZNF839 (zinc finger protein 839)
- CACNA1I (calcium voltage-gated channel subunit alpha1 I)
- ARMCX6 (armadillo repeat containing X-linked 6)
- ZYX (zyxin)
- EHD1 (EH domain containing 1)
- GATA3 (GATA binding protein 3)
- ARHGAP25 (Rho GTPase activating protein 25)
- ZNF84 (zinc finger protein 84)
- EGFR (epidermal growth factor receptor)
- ZMYM2 (zinc finger MYM-type containing 2)
- AKR1C1 (aldo-keto reductase family 1 member C1)
- NENF (neudesin neurotrophic factor)
- ADCK2 (aarF domain containing kinase 2)

Set: CPC003 HCC515 24H-nonoxynol-9-10.0
